Organism: Mus musculus
Source: Enrichr library SysMyo Muscle Gene Sets
Set type: genes differentially expressed in disease samples or models against controls
Resource: http://sys-myo.rhcloud.com/

Up-regulated or higher (34):
- Apod (apolipoprotein D)
- Bst2 (bone marrow stromal cell antigen 2)
- Cmpk2 (cytidine/uridine monophosphate kinase 2)
- Ddx60 (DExD/H box helicase 60)
- Eif2ak2 (eukaryotic translation initiation factor 2-alpha kinase 2)
- H2-Q6 (histocompatibility 2, Q region locus 6)
- Helz2 (helicase with zinc finger 2, transcriptional coactivator)
- Ifi204 (interferon activated gene 204)
- Ifi27 (interferon, alpha-inducible protein 27)
- Ifi27l2a (interferon, alpha-inducible protein 27 like 2A)
- Ifi35 (interferon-induced protein 35)
- Ifi44 (interferon-induced protein 44)
- Ifih1 (interferon induced with helicase C domain 1)
- Ifit1 (interferon-induced protein with tetratricopeptide repeats 1)
- Ifit2 (interferon-induced protein with tetratricopeptide repeats 2)
- Irf7 (interferon regulatory factor 7)
- Lgals3bp (lectin, galactoside-binding, soluble, 3 binding protein)
- Mx1 (MX dynamin-like GTPase 1)
- Oas2 (2'-5' oligoadenylate synthetase 2)
- Oasl1 (2'-5' oligoadenylate synthetase-like 1)
- Oasl2 (2'-5' oligoadenylate synthetase-like 2)
- Phf11d (PHD finger protein 11D)
- Plac8 (placenta-specific 8)
- Pstpip1 (proline-serine-threonine phosphatase-interacting protein 1)
- Rigi (RNA sensor RIG-I)
- Rnf213 (ring finger protein 213)
- Rsad2 (radical S-adenosyl methionine domain containing 2)
- Rtp4 (receptor transporter protein 4)
- Slfn4 (schlafen 4)
- Trim25 (tripartite motif-containing 25)
- Trim30d (tripartite motif-containing 30D)
- Trim34a (tripartite motif-containing 34A)
- Usp18 (ubiquitin specific peptidase 18)
- Zbp1 (Z-DNA binding protein 1)

Gene set: MGS805 Murine age18wk heart Rag2 and Trex2 KO v Rag2 KO GSE11698
Study: GSE11698
